ADRB2 knockdown 96h PC3
Homo sapiens, Enrichr library L1000 Kinase and GPCR Perturbations

Set type: genes differentially expressed after knockdown, knockout, mutation or overexpression of the named gene
Resource: https://clue.io/

Up-regulated or higher (300):
A4GNT, ABCA4, ABI3BP, ACAP2, ACR, ACTG1, ADAMTS2, ADD1, AGFG2, AIPL1, ALPG, ALX3, AMACR, APAF1, APOL5, ARFGAP1, ARHGEF15, ARL2BP, ARPIN, ARVCF, ASPSCR1, ASXL1, ATF7, ATG2A, ATG4B,
ATP10A, ATP11B, ATP5F1B, ATRX, ATXN8OS, BAZ2A, BCAP29, BIN3-IT1, BRD7P3, BTNL2, BTRC, BUD31, CA5B, CARD14, CBFA2T2, CCDC57, CCDC9, CCIN, CCR8, CDON, CELF3, CHRNA10, CHRND, CHRNE, CLDN11,
CNOT4, COMT, COPE, CSH1, CSH2, CSHL1, CSNK1E, CT55, CUL3, DCLK2, DIAPH2-AS1, DKFZP434A062, DLG5, DLGAP4, DNM2, DNMT3L, ECEL1, EEA1, EEF1D, EFCC1, EFR3B, EIF2S2, EPHB4, EPM2A, ESS2,
FAM120C, FAM204A, FAM215A, FAM53B, FAM76A, FBXW4P1, FOXC2, FOXN3-AS2, GAB1, GABRQ, GAPDH, GBX1, GCNT4, GFOD2, GFRA2, GFRA3, GFRA4, GGTLC2, GH2, GIP, GJA3, GNRHR, GOLGA3, GOLGA6A, GON4L,
GP9, GPR132, GRIN2B, GRM5, GRM6, GSK3A, GTPBP10, H2AC4, HCG9, HNF1A, HNF4A, HNRNPA2B1, HR44, HTR1A, HYAL4, ICOSLG, IFNA10, IFNA21, IL13, IL25, IL9R, INKA2, ITGAM, KAZALD1, KCNJ14,
KCNJ9, KCNK2, KCNK7, KCNMB3, KIAA1654, KIR2DL1, KIR2DL3, KIR3DX1, KLF15, KLHL35, KRIT1, KRT32, KRT34, KRT37, KRT84, LATS1, LCOR, LIM2, LINC01565, LLPH, LOC100131825, LOC100505870, LOC100506935, LOC155060, LOC729164,
LOC92249, LUZP4, LZTR1, MAMLD1, MAP2K7, MAP3K10, MARS1, MDM2, MED14, MED4, MIP, MLLT10, MLN, MMP19, MTMR10, MTRF1L, MYBBP1A, MYBPH, MYO3A, NBR2, NCOR2, NCR2, NCR3, NDOR1, NEU3,
NFATC4, NIPBL, NOP14-AS1, NPFF, NUP214, OPRD1, OR10J1, OR1F2P, OR2C1, OR2F1, OR2H1, OSBP2, OTOF, P2RX6, PCDH1, PCSK7, PDIA2, PEX26, PHF2, PKD1L1-AS1, PKD2L2, PKDREJ, PLA2R1, PLEKHM1, POFUT2,
PPIL2, PPP6R2, PRKD1, PROZ, PRPH2, PRR14L, PSG1, PSG2, PSG3, PSG6, PSG9, PTENP1, PTPN21, RAI1, RALGAPA1, RALGAPB, RAN, RBM12B-AS1, RBM48, RCVRN, RELA, RGS11, RGS12, RGSL1, RIMS1,
RLBP1, RNF41, RNPEPL1, RPAIN, RPIA, RPL10, RPL13A, RPL14, RPLP2, RPS2P45, RUBCN, RXRG, S1PR2, SBNO1, SCGB1D1, SEMA7A, SGCD, SHOX, SLC22A13, SLC24A2, SLC66A3, SLC6A20, SLC8A1, SMG5, SMG6,
SP2, SPATA6L, SPTBN5, SRGAP3, SSTR3, TAF9B, TAPT1, TAS2R3, TBX21, TBX4, TCF3, TET3, THRB, TMEM143, TP53BP2, TPT1, TREX2, TRHR, TRIM3, TRIP11, TRPC2, TRPC3, TSC22D4, TSHZ2, TSPY1,
TTPA, UBA1, UBC, UBXN1, USP22, USP34, VDAC1, VIPR2, VWA7, WBP4, WRNIP1, ZBED4, ZBTB7A, ZFC3H1, ZFP64, ZNF134, ZNF280A, ZNF335, ZNF493, ZNF556, ZNF770, ZNF839, ZSCAN32, ZSWIM1, ZSWIM8

Down-regulated or lower (300):
SYCE1L, BPNT1, PTTG2, GABRG3, SERPINA10, RPL7, EYA3, SLC5A12, PIGO, ZBP1, TUBGCP3, ADRA1B, RBBP9, AKT2, PAX2, LAP3, ZFR2, SOX14, TACR1, CDY1, ABT1, MAG, HINT1, FAM224A, RPS16,
JPH3, LOC51145, THNSL1, GNAO1, ZNF550, TBX5, ZNF821, KLF17P1, ECPAS, IMPG2, TP53TG5, CSNK1G1, TAF6L, SLC9A3, PAX3, ADAM3A, RPL24, VAV2, TNPO2, THAP11, IL5RA, RNF5, BTC, PHF1, CRH,
AVPR1A, NCR1, NAALADL1, ST8SIA2, SIGLEC5, TRIM27, SGCA, TRAK2, SLC35B1, COX7C, CYP2A7P1, LMAN1L, GPR37, FLT3LG, NPY6RP, CREG1, NIN, RPL18, SLC28A1, MOCS1, INTS14, IL17A, ZNF442, AGMAT, NRP2,
KCNH6, SNAPC5, PDZD7, FBXO22, N4BP2L1, AP4S1, EPO, MCF2, RPS3A, COX11, ZNF204P, TUBB7P, INPP1, CA5A, DDO, CABP2, DPY19L1P1, TECTA, ID2B, SURF2, ZKSCAN4, PSMD7, CDKL5, GLRA1, PCYT1A,
BTG4, DMC1, LINC00837, PLAA, SSTR5, BRSK2, ZSCAN12, MYO7B, NDUFAF5, PDX1, SNX29P2, PDHX, OR7E87P, IL16, ITFG2, TAS2R9, PRY, FOXL1, GUCA1A, ZNHIT3, IGH, CYLC1, COL4A3, DHODH, APOF,
GSTCD, GRM8, MLNR, CHRNB4, PRKG2, ADRA1A, SOX30, ADGB, NRIP2, CCDC102B, MYO7A, RXRB, TEX11, GSC2, IMPG1, APTX, MTNAP1, LOC57399, DZIP3, FOXJ3, CDC25C, ZNHIT2, ANKMY1, CNGB3, MTNR1A,
ANKRD36BP2, RFX3, CLCN4, OR12D2, RPL34, GUCY2D, RPS7, H2BC15, KALRN, IRGC, MYOD1, RBMY2FP, SPATA31C2, ZNF749, RPS6, KDM8, ZNF23, ZNF549, LINS1, TMEM97, WNT6, ROM1, BCL2L11, HS3ST3B1, LAMA1,
JAK3, FOXE3, EEF2KMT, FLT1, ZNF236, TMCO1, GNAT3, PPP2R2B, ZNF771, AURKA, DMAC2L, PIK3R4, AFDN, FOXD2, RITA1, NRDE2, PRKAA2, ZIC4, RPGRIP1, USH2A, KRT36, PDPR, NHLH2, EPHA5, MPL,
MAP2K5, CDK18, ZNF234, BTN2A1, GPR135, HRH4, H3-4, CYP2A13, CCDC144A, IFIH1, H4C13, SP140, PRPS1L1, C3orf36, DUS4L, ATP2B3, PDK2, H2BC14, AKAP6, SLC15A3, GALR2, GRIK4, PCDHGB6, PSMB1, THPO,
POU3F3, NKX2-5, VAC14, RASAL2, DDX28, MIA2, GDNF, MGAT5, AKAP5, GJA9, DGKE, BTF3P11, HES1, PRKN, HYDIN, HOXB6, RND1, SOS2, CHRNB3, H3C11, HNRNPA3P1, TNK1, WNT8B, EML3, SLC9A7,
TBC1D22B, AKIRIN2-AS1, CXCR5, PYGO1, RASSF8, SQSTM1, MAPK14, CFAP43, RAD21L1, THAP9, KIAA0586, PPP1R3A, TMEM208, AP4E1, OR10H2, MYEF2, NTN3, NPHP1, OR7C1, SLC25A31, CFAP46, GRM1, DELEC1, RPS2, ANKS1B,
SPHK2, SOCS1, TMEM212, TUBA1B, GBX2, OR2J2, HEXA-AS1, LDHAL6B, ADRB1, SLC22A7, SCTR, MKRN7P, NACA2, LBX1, PCDHB17P, NAA35, KLF8, SIRT5, CCHCR1, LPA, MORC1, TRIM15, LINC00588, RPA3, MBOAT7
